Organism: Homo sapiens
Source: Enrichr library RNAseq Automatic GEO Signatures Human
Set type: genes differentially expressed between conditions of a GEO RNA-seq study

Up-regulated or higher (250):
PTMS, LDHA, CDC45, TTC14, HNRNPH1, ZBTB40, PNN, PSMD6, CLDND1, PGAM1, ARHGDIB, NUF2, TRIM52, HMGB3, ACTG1, DIO2, THBS1, CDCA3, MT-ND3, ASPM, MTATP6P1, MCM5, HNRNPAB, CLK2, FANCI,
UBE2S, LENG8, KIF20A, KPNA2, CCNA2, CSE1L, CIP2A, CCNL2, FOXM1, PNISR, PCNA, MTRNR2L11, PIF1, CCDC9B, RNPC3, PIMREG, HMGN2, TPM1, COXFA4, BIRC5, TYMS, TK1, KNL1, ESPL1, HNRNPR,
SHCBP1, TFDP1, MTRNR2L12, NOL12, RSRP1, PRC1, CENPF, TOMM40, NUCKS1, CALD1, GTSE1, TUBB6, CIRBP, ATAD2, MRPL23, MCM3, RRM2, PPIA, C19orf48P, RACGAP1, MFAP5, SRSF1, MT-ND4L, SAA2, LUC7L3,
WASH6P, NUSAP1, TPI1, ANLN, DDX17, E2F1, MT-ND5, ITGA1, MCM7, MYBL2, ATAD3B, CDCA8, H2AZ2, MYL6, TUBA1B, MT-CO3, LSM4, GOLGA8A, NCAPG2, HELLS, KNSTRN, RAN, SPDL1, CNN2, OLR1,
KIF23, PFN1, CDKN3, CCNB2, H2AZ1, AURKB, NCAPD2, C1S, CCNB1, DDX39B, KIF14, AKR1B1, ADPGK, NUP85, CDC6, PNRC2, BUB1B, UBE2T, MT-ND1, WDR76, STMN1, DDX46, KIF2C, PBK, KIF4A,
VCP, MT-ND4, SMC2, PLOD2, TRIM22, SREBF1, KIF11, MT-CYB, CFL1, CENPE, HMGN1, HJURP, BRD8, UFD1, POLE, VAMP1, TARDBP, DHFR, TSFM, PSMC3, MT-CO1, ENO1P4, RANBP1, TOP2A, S100A10,
WASH5P, SMC4, SLC39A10, CALB2, MCM4, CSNK2B, LGALS1, MT-CO2, EIF5A, ICMT, PAICS, NAA40, CAV1, PSMD1, PTTG1, H1-0, RBM3, NPPB, UBD, GGH, PSRC1, REEP5, HNRNPA2B1, ARHGAP11A, SNRNP70,
RBM5, MTRNR2L1, SOD1, TCF19, RNF145, TUBB4B, CEP55, HMGB1, CLK1, TPX2, FKBP3, CDC20, MTRNR2L6, TROAP, MT-ND6, GOLGA8B, ECT2, PLK1, UBE2C, KIF20B, FBXO22, COMMD4, BAX, HMGB2, CCN4,
MDM2, ARGLU1, HMMR, MT-ND2, MT-ATP8, ZRANB2, C3, EWSR1, SKA2, MTRNR2L8, NASP, GABRE, PDCD5, RP11-611O2.3, MYL9, DEPDC1, LBR, CREBZF, MT-ATP6, DDX20, H1-2, DLGAP5, KIF22, VMP1, SAA1,
ANXA2, TUBGCP5, AURKA, ARL6IP1, NCAPG, BUB1, ZWINT, RRM1, IL11, FANCD2, CENPT, PRDX1, CLK4, TEX11, NDUFAF8, LMNB1, PCLAF, TPM2, FEN1, CDK1, CDCA7, HNRNPM, GLP2R, ECHS1, MYOCD

Down-regulated or lower (250):
KLHL15, ZFP36, ST6GAL1, TTC3, ENPP2, RHOB, IGF2R, DUSP4, SLFN5, ITGB3, NID2, NFKBIZ, KLF6, TENT5C, CLMN, AMOTL2, RPS6KA2, IL24, NHSL2, HDLBP, PPP1R15A, ITGA10, CHMP1B, LRP1, IER2,
MIDEAS, MCL1, MTSS1, SERPINH1, AHNAK2, CCNL1, MLLT6, CCN2, SGK1, NIBAN1, TRIB1, MACF1, SREBF2, SIK1, SELE, MAFF, ALDOC, SOX4, BAG3, COL11A1, CD68, FOXK1, SHMT2, COL5A1, EHD2,
IL1A, MAP1B, HSPA1B, TCEA1, EHD1, JUN, RGS2, MARS1, PPP1R15B, FOS, TNFAIP3, CCPG1, SQSTM1, NOS1, PAMR1, EGR1, VAT1, SFRP1, HIVEP3, C11orf96, CCN1, PYGB, LAMC1, ID2, FOSB,
WASF2, MSN, GARS1, COL6A3, NR4A2, MKNK2, BHLHE40, LIPG, ATF3, CX3CL1, EIF1, SLC38A1, COPA, BRD2, FKBP10, SPARC, SEL1L3, ADAMTS1, PRRC2C, CTSB, ITGAX, SRPRA, PIP4K2A, COPG1, CSRNP1,
AGO2, ALPK1, FAM53C, SH2B3, TRIB3, SBSN, ERRFI1, LOXL2, SLCO4A1, KMT2D, EEF2, ID1, FLNC, ITGA6, HSPA5, CUL7, SLC1A5, TSPYL2, ITGA3, LGALS3BP, SPRY2, ALDH1A3, AGAP1, NOTCH2, SERP1,
FASN, RNF213, FOXC1, CXCL2, KIAA1671, AARS1, SYT1, SLC14A1, EIF4B, LPCAT4, ID3, FMNL2, UNC5B, HYOU1, WARS1, EGFR, HBD, AKNA, HMGA1, SERPINE1, HES1, XPOT, HSP90AB1, CH507-42P11.8, LDLR,
LIF, SPIN1, JUNB, HIVEP2, MMP14, SPRY4, ATXN2L, CLIP2, SRRM2, NR4A1, ICAM1, TNC, APP, TANC2, RNF152, PYCR1, MUC5AC, GFPT1, PMAIP1, DNAJB1, DOCK9, SLC2A3, ITPR3, LRRC59, DDIT3,
ARHGEF2, ASAP2, NOMO2, FN1, IER5, MYO5B, PPFIBP1, HSPA6, SHISAL1, LRRC8A, GDF15, PPP1R18, KDM6B, PTGS2, RCAN1, DUSP5, FBN1, OSCAR, HEY1, DGKD, SPP1, PODXL, ST3GAL1, SND1, PHGDH,
NRP1, SESN2, SYNE3, SH3PXD2B, EEF1A1, ARHGAP26, HERPUD1, SPTBN1, NID1, RND3, NFE2L1, ATF4, YARS1, PLA1A, P4HA2, INHBA, ID4, EGR2, HSPH1, SARS1, DUSP1, CCND2, FBN2, CNOT12, NRN1,
KLF4, BRD4, ERC1, DDR2, TRIM25, SCD, CA12, TIMP3, ZKSCAN1, BTG1, UNC13A, SNAI1, TGM2, KIF13B, ADCY7, PLAT, VCAM1, CPEB4, STC1, RGS16, WBP2, ATN1, ANO6, NPC1, ITPR1

Gene list: Reader Spin1 Liposarcoma Ret GSE57501 1
Study: GSE57501
